Set: C17ORF67
Species: Homo sapiens
Database: Enrichr library LINCS L1000 CRISPR KO Consensus Sigs
Set type: genes differentially expressed after knockdown, knockout, mutation or overexpression of the named gene
Resource: https://maayanlab.cloud/sigcom-lincs/#/Download

Up-regulated or higher (245):
ABCA3, ADAM22, ADCY1, ADO, AEBP1, AKAP1, ANAPC5, ANOS1, AP2M1, APOLD1, ARGLU1, ARHGAP19, ARHGEF10, ASAP1, ATP1A1, BCAP31, BEX1, BHLHE41, CACNA1D, CAD, CADPS2, CBR3, CCL19, CCN1, CCN2,
CCNF, CD320, CDC45, CDH1, CDK5RAP3, CENPF, CHRDL1, CNIH3, COL14A1, CPSF6, CSRP2, CTPS1, CXCL12, DDX11, DDX5, DHFR, DKC1, DLG5, DPYSL3, DZIP1, ECPAS, EEF1A2, EEF1D, EHD3, EIF4G1,
EMP2, ENO2, ENTPD4, ERBB2, ERBB3, FABP4, FANCI, FASN, FBP1, FEN1, FGF13, FGFR3, FHL1, FOXE1, FUBP1, GABRE, GAS1, GNAQ, GOLGA8A, GPD1L, GPM6B, GTSE1, HAUS7, HELLS, HNRNPA1,
HNRNPA2B1, HNRNPA3, HNRNPAB, HNRNPD, HNRNPM, HOXC6, ICMT, IFRD2, IMPDH1, IMPDH2, INSR, IRAK1, IVD, KANK2, KAZN, KIF14, KIF15, KIF18B, KIF20A, KIF23, KRT7, LIG1, LIPG, LMNB2, LONP2,
LRIG1, LRP4, LUC7L3, LYZ, MAGEA12, MAPKAPK2, MAT2A, MATN2, MCM2, MCM5, MCM7, MELK, MGP, MICAL1, MKI67, MKNK2, MLEC, MOK, MPHOSPH9, MTA1, MTHFD1, MTUS1, MYBL2, MYH11, MYO5C,
NASP, NCAPD3, NEBL, NELL2, NFIB, NID1, NKTR, NLGN4X, NOLC1, NPIPA1, NPY1R, NR2F1, NR2F2, NTRK2, NUDT9, NUP85, NUP93, OLFM1, OLFM4, PARP1, PBK, PBX1, PBX3, PCDH9, PDE8B,
PDGFRL, PEBP1, PGD, PLCB3, PLCB4, PLXNA1, PNN, POLE, PQBP1, PRC1, PRDX2, PROM1, PSD3, PSMC5, PSMD11, PSMD2, PTCH1, PTPRN2, PTPRZ1, PXDN, RBM5, RBM6, RBMS1, RET, RFC5,
RGS5, RPL10, RPS6KA1, RRM2, RSRP1, RUFY2, SACS, SAE1, SAMD4A, SCD, SCRIB, SERPINA1, SERPINB4, SETBP1, SETD5, SFRP1, SLC1A1, SLC24A3, SLC25A37, SLC35E2B, SLC39A14, SLC5A6, SLIT2, SMC1A, SMC2,
SNRNP70, SNX1, SORBS1, SORD, SOX11, SPAG5, SPRED2, SPRY2, SPRY4, SRRM2, SRRT, SRSF1, SRSF4, STC1, STEAP3, STUB1, SYBU, SYNM, TACC2, TAF9B, TARDBP, TCIM, TCN1, TFDP1, TFF1,
TFF3, THBS4, TIMM17B, TKT, TMEM255A, TNC, TNS1, TNS3, TRAPPC2, TRIM9, TUBB6, UBA1, UPF3A, VCL, VCP, VLDLR, VPREB1, VPS28, VWF, XPO7

Down-regulated or lower (239):
AAMDC, ABCG1, ACOT13, ACOT9, ACSL4, ACTR3, ADM, ALDH3A2, ALOX5AP, ANXA4, AP3S1, APOBEC3G, ARHGEF3, ARMCX2, ASF1A, ATP2B4, ATP5F1E, AVPI1, BECN1, BET1, BEX3, BEX4, BIK, CA12, CAMK2N1,
CAPZA2, CCL20, CCNG2, CD2AP, CD48, CD69, CD84, CEBPA, CEMIP, CFB, CHAC1, CHEK2, CHMP5, CITED2, CLEC2B, CLEC3B, COA3, COMMD8, COX7A2L, CPM, CREB1, CSTA, CTBS, CXCL2, CXCL8,
CYP17A1, DAB2, DDIT3, DDX3Y, DDX60, DEFB1, DERL2, DKK1, DLK1, DNAJB1, DNAJB9, DOK5, DSP, DUSP11, DUSP2, EAF2, ECI2, EIF1AY, EIF5A, EMX2, ENC1, EVI2A, FAM117A, FASTKD3, FBXL2,
FOLR1, FST, FTH1, FXYD2, GADD45A, GADD45G, GALNT1, GLRX, GOLPH3L, GOLT1B, GPN1, GSTO1, GTF2H5, HBD, HDAC9, HDDC2, HERC6, HERPUD1, HMGN4, HNMT, HPGDS, HSD17B12, HSPA2, HSPB1, IER5,
IFI27, IFI35, IFI44, IFI44L, IFI6, IFIT1, IFIT2, IFIT3, IFIT5, IFITM1, IFITM2, IFITM3, IFRD1, IL1B, IL1R1, INPP4B, IRF9, ISG15, ITM2A, JCHAIN, JUNB, KDELR3, KDM5D, KLF10, KLK5,
KRT10, KRT14, KRT17, KRT5, LCN2, LIMS1, LIPA, LMBRD1, LPAR6, LSM1, LSM5, LXN, LY96, LYRM4, MAFF, MALL, MAP1LC3B, MAT2B, MED28, METTL5, MRPL35, NDFIP1, NDP, NDUFB5, NDUFS4,
NEU1, NFU1, NME5, NPC2, NSL1, NUPR1, ORC4, OSBPL8, P4HA1, PDCD10, PDP1, PEG10, PEG3, PERP, PFDN4, PFDN5, PHACTR2, PLIN2, PLPP3, POLB, POP4, PPP1R15A, PPP1R3C, PPP2R3C, PRKACB,
PRKAR2B, PRSS23, PSMG2, PTP4A1, PTX3, RALA, RASGRP3, RGCC, RGS10, RIT1, RNASE1, RNASE6, RPS5, RRAS, RTP4, RWDD1, S100A2, SAMSN1, SAR1B, SAT1, SCGB1D2, SCGB2A1, SCRG1, SEC24A, SELENOF,
SERPINB2, SGCB, SIRT3, SKAP2, SKP1, SMURF2, SNAI2, SNX3, SOD2, SPON1, SPON2, SSR3, SST, ST13, STX8, SULT1C2, TCEAL1, TCEAL4, TCEAL9, TFDP2, TGFB1, TIMM22, TIPARP, TMEM106B, TMEM126B,
TMEM14B, TMEM59, TNFSF10, TNNT1, TPD52L1, TUBB2A, TXNDC9, TXNIP, UBE2L6, VSIG4, WFDC2, WTAP, YPEL5, ZNF277
